Organism: Mus musculus
Source: Enrichr library RNAseq Automatic GEO Signatures Mouse
Set type: genes differentially expressed between conditions of a GEO RNA-seq study

Up-regulated or higher (250):
Sema3e Mettl4 Tcf12 Tmem181b-ps Atg16l2 Ppp1r13b Glmn Tmc4 Sema3d D030056L22Rik Bace2 Gmnc Rnf128 Rapgef2 RP24-77E13.10 Adam8 Intu Gm8116 Lypd6 Med7 Adamts18 Rpf1 Synpr Arhgap31 Stk10
Disp1 Smpdl3a Tusc3 Soat1 Dkk3 Cntn4 Slitrk5 Cdc27 Grm1 Hltf Nudt16 Nadk2 Mgat4c Anxa5 Pdcd5-ps Angpt1 Elavl2 Sdk2 Ifngr1 Wwc2 Gpr19 Fzd6 C1galt1 Adamts5 Kif11
Mme Rgs6 Gabra5 Aard Cpne5 Plekha7 Camk2d Pou6f2 Cdk8 Lypd6b Gm38356 Neto2 Mtm1 Catsperg2 Cdh20 Cdh7 Hectd2 Abat Tnfaip3 Hyal1 4930579G24Rik Rbm24 Pcp4 Mid1 Rasa2
Gda Esrrg Nsmaf Sft2d1 Slc35d1 Clec2l Ptk6 Lix1 Itgb8 Slc44a5 Fndc9 Ccdc158 Crybg3 Akirin2 Chsy3 Cxcl12 Fgfr2 Me3 Trps1 Efna5 Hs3st2 Zfp1002 Bcl10 Bicc1 Adamts2
Lrp1b Hebp2 Gsap Rai14 Npas4 Sstr4 Plagl1 Cep70 C1ql3 Dgkk Glyctk Stum Rapgef6 Tsga10 Usp28 B3galt2 Dynll1 Acmsd Syt10 Itprid2 Hapln1 Magi3 Grm8 Pcdhb7 Parm1
Trim43b Perp Rap2b Htr1a Yap1 Cntnap4 Shisal1 Has3 Cd47 Ubb Aph1b Olfml2b Sfmbt2 Apold1 Lratd1 Ust Vldlr Parp8 Gm13841 1700048O20Rik Elmo1 Il1rap Adgrl3 Rab3c Pde1a
Hccs Mafb Zbtb49 Irak1 Apcdd1 Dusp6 Rasgrp3 Tmem126a Fundc2b Vat1l Gabrg1 Atp5mc3 Rimbp2 Layn Evi5 6330549D23Rik Ano4 Qpct B3gat2 Rit2 Gm15780 Cenpq Hrk Prrx1 Sem1
Wipf3 Tex9 Uhrf2 Iqcj Mmp17 Erdr1x Rabgap1l Tmem44 Wasf3 Tox Gm12103 Gm10118 Prex1 Igfbp5 Cfap97d2 Runx2 Ube2d2b Zfp772 Csgalnact1 Abi3bp Akap19 Grik2 Flrt3 Zfp36l2 Vrk2
Bcl2 Tbc1d8b Ephb1 Cldn1 H2-DMa Cdh11 AC149090.1 Tspan2 9330132A10Rik Dok6 Cpne6 Acadm Lyrm7 Slco4c1 Lin28b Fut8 Mterf1b Wls Gm8210 Cntfr Plch1 Lrrtm3 Hibadh Etv1 Cplx2
Fam135a Cfap251 Gm18821 Vegfd Syt7 Gm10709 Gabra3 Adcyap1 Sema3c Nab1 Grik4 Dsg2 Dtnb Mcph1 Chn2 Ranbp3l Csmd3 Abi2 Lrrtm4 Sstr1 Phlpp1 Wdr44 Phkb Aldh2 Zfpm2

Down-regulated or lower (249):
Rorb, Stox1, Rpa1, Polr2l, Ppib, Ptpn13, Cadm3, Ssrp1, Fsbp, Anln, Pdzd2, H4c14, Ppp1r16b, Nr1d1, Ehd2, Hacl2, Cyfip1, Tnfrsf11a, Edc4, Proser1, Cdk2ap2, Inpp5b, Jakmip1, Naglu, Ipcef1,
B4galt1, Gas1, Ttc39c, Zfp51, Pxdn, Ppm1h, Rhoq, Amot, B3glct, Fhip1a, Gm13230, Eif1b, Nt5c, Ptn, Shroom3, Rgs10, Tiam1, Ghr, Hjurp, Dok7, Map3k20, Wdr5b, Klf3, Thsd7a, Adra2a,
Zfp993, Mast4, Ccdc136, Spry1, Dctn1, Orai3, Clmn, Cutc, Tspan11, Med13, Grm4, Gpr12, Plxna4, Txlna, Col26a1, Abcc9, Ciapin1, Dlc1, Ell, H2-D1, St6gal2, H2-M3, Map3k4, Mllt6, Grem2,
2510009E07Rik, Nrros, Sdk1, Irak1bp1, Vhl, Lrrn3, Naxe, Fgf10, Dpf3, Man2a2, Tln1, Rpl29, Sorbs1, Marchf2, Sgk1, Lamc1, Wdr81, Moap1, Leo1, Hbegf, Ypel5, Tmem145, Pitpnb, Lats2, Tfcp2,
Galnt3, Pitpnm1, Mamld1, Inhba, Dbp, Rgs3, Mbd4, Cntn2, Nek6, Rasgrf2, Smc1a, Snapc5, Gm12183, Dpy19l3, Ppfia4, Dgkd, Ldlrad4, Bpgm, Polrmt, Gcsh, Add2, Ncstn, Zfp747l1, Cnih3, Htr7,
Taf6, Sin3a, Tnfrsf19, Tdg-ps, Nagpa, Apobec3, Gatad1, Ppp6r3, Dcaf1, Fmnl3, Zbtb43, Asphd2, Dab2, Ift122, Plxnd1, Barx2, Sat1, Rai1, Grk2, Tpx2, Gm4742, Pmp22, Rsl1, Sap30l, Jakmip3,
Brd9, Ctps1, Mical3, Pcdhga2, Abtb2, Plk2, Pcdhga6, Kctd16, Plb1, D16Ertd472e, Kcnu1, Plbd2, Zbtb20, Ralb, Smarcd2, Bmal1, Mau2, Akap12, Atg101, Zfp808, Ntrk2, Tnc, BC034090, Uck1, Unc13c,
Lhfpl3, Furin, Fzd4, Tgm3, Prkg1, Tefm, Chst11, Map3k9, Nell1, Egfl6, Nt5dc3, Ppp1r13l, Sypl2, Xirp2, Gramd1c, Stard4, Shisa6, Tpm3-rs7, Bmp1, Nwd1, Caln1, H1f2, Dcbld2, Irf3, Abca7,
Tafa2, Cdk16, Acss2, Fmn1, Tub, Ppm1m, Zfp934, Atp8a1, Fbxo32, Pex19, Rasl10b, Srrm3, Cyp7b1, Lamp1, Slc35f4, Ubb-ps, Mmp15, Dhrs3, S100a10, Slc24a3, Dcc, Rpl3-ps1, Fam78b, Tmem8b, Gm9847,
Rrp36, Nrip1, Gm9761, Pik3r1, Nedd9, Sugp1, Orai2, Bend6, Acap3, Cpsf2, Stx1a, Ttf2, Clip2, Fbxl22, Shisa3, Il1r1, Cfap20dc, Ptgfrn, Ppp1r26, Nbl1, Prdx6, Fbxl21, Adcy2, Tdg-ps2

Gene set: Rorb Layer Barrel Integrity GSE138001 1
Study: GSE138001
